# Expression In Mbnl1/2 KO MEFs Treated With Mbnl3 siRNA Vs Untreated WT MEFs GSE60487

Organism: Homo sapiens
Source: Enrichr library HDSigDB Human 2021
Set type: gene signatures collected for Huntington's disease research
Resource: https://www.hdinhd.org/

Genes (1626):
AIFM2, SELENON, TSG101, STXBP2, UBE2Q2, MAPRE3, PDLIM4, LRSAM1, CHD9, ARHGAP45, ZNF880, MEX3D, ELOVL1, ZFAT, F2RL1, GTPBP6, KCNJ4, BCAN, SLC35F1, IMPACT, DNMT3B, ITPR3, GDF6, RNF217, IL34,
MCF2L, SPPL3, ITGA1, TBX1, KRI1, RNPC3, FKBP1B, LEO1, SMARCAD1, IRGM, BEX2, GSTZ1, LTBR, SUMO2, KCTD20, CPSF1, HSPB1, NKAIN3, PHYHIP, LRCH1, TREM2, SYNGAP1, PIAS4, JKAMP, GPATCH8,
CLCF1, EXOC8, ICA1L, NCBP3, SPAG4, GALE, TNPO3, CCT5, RIOX1, ORAI1, EZH2, LENG9, RSPRY1, MAN1A2, RBM33, LPIN3, PROKR2, RIPOR2, SAP25, PSMD12, TBC1D17, PERM1, TBC1D9, EXOSC4, METTL22,
DHPS, RELB, IFRD2, AHSA1, USP9Y, COL8A1, THBS1, NPRL2, CHKA, TYROBP, LRRK1, TECPR2, DHX34, PRRC2B, SACS, ASTE1, SHROOM4, HK1, P3H3, BMS1, LCP1, RPL7L1, TRPV2, F2R, RNF20,
TMEM106A, PACS1, GPR156, SKAP1, IRAK1, TMEM205, SON, VLDLR, PSMC1, GLI3, DDI2, PRDM5, UNC119, KIAA1217, SLC47A2, FGFBP3, SIRT2, KLK8, SLC37A2, FAH, CA3, PCDHGA6, SPRYD3, MRPS12, EMC4,
RSL1D1, AFAP1, NEU1, SCRIB, PNCK, ZFHX2, AP2M1, ZNF703, LDLRAP1, FCGR2C, FRS2, NRP1, GSE1, ARID3B, PLEKHG3, LEF1, GNB1, TP53RK, RHOBTB1, SLAMF9, IQSEC1, CSK, RMDN3, CORO6, TRAM1,
CDC14A, ZNF668, ANKS3, MPP4, DAP, HUWE1, INAVA, DCAF1, SCN1B, SHOC2, CTR9, OPA1, NOG, ANO10, CEP170, WDR48, CEP104, CCT7, CIC, GET1, SERPINE2, CIRBP, WDR46, FBXO24, ERF,
DYNC1LI2, ITFG2, KIAA0319L, GDPD5, GMPS, WHAMM, EDIL3, PSMB6, H2AC4, FLT4, CIAPIN1, PMEL, MAN2A2, KDM5A, KIF26B, RPUSD3, DCTPP1, PAPPA, DLG1, SEMA3D, TRIT1, MLLT10, COL5A1, COMTD1, CCL17,
TNFSF13, LAMTOR1, C2, ALS2, KRT19, ESF1, RHOU, HOXD11, VPS13A, PAIP1, XPO4, WHRN, MYH9, ATP6V0A1, MRPS33, PREB, PRELID3B, AP2B1, SCAF4, PDGFC, ANP32D, RRP12, MAP3K14, EIF3B, RAPSN,
SFN, INTS5, RC3H2, ITGAV, SMIM1, SH3BGRL3, IFITM2, TMEM87B, FAM81A, TRIM7, USP8, CCS, SYNPO2L, ANK2, RSRC1, TUBB4A, SECISBP2L, POU3F4, ZNF764, SNAP91, MAP3K10, SYF2, ADAMTS18, MAN2B1, CLK4,
ACSF2, FN1, SMU1, FCGR2B, DDX23, KLHL17, ATPAF1, GADD45G, PARVB, INSIG1, TMEM238, B3GNT2, MRPS18A, RASSF8, ZNF598, USP36, LAPTM4A, EEF1D, ARMCX4, BRINP1, PKN1, TKFC, CAMK2D, ALDH2, CADM1,
LDLR, PPA1, CNN3, NLGN2, CTCF, SORD, ECSCR, PLEKHM1, SPRED2, GAPVD1, SOD1, BEX1, CACNA1C, JMJD1C, INTS11, COPZ1, TINF2, CCNYL3, GTPBP1, PABPC3, EGFL8, TTN, CD37, OSBPL2, MAP2K7,
TRAF1, LOXL2, MMP14, MORC3, ZKSCAN3, TMA7, LAMB3, DENND1B, PRR13, DCTN2, THOC3, ZYG11B, TMEM183BP, CELF2, TFIP11, CCNYL2, ARHGAP5, ITGB8, COL4A1, ERCC6, PA2G4, OTULIN, SNRPA, VEZT, LYNX1,
TRIOBP, CTIF, WBP1L, TRAPPC4, GAREM1, UIMC1, MRPL28, GNRH1, EHD4, BACH1, CCM2, THSD7A, SUGP2, PLA2R1, ZNF428, LETMD1, HOXB8, SCN9A, TBC1D22B, PARP8, SLC43A1, EXOC6B, IGF2R, RAB1B, SC5D,
SLC9A1, DAXX, TMEM177, ANXA3, HOXC9, HEATR5B, GMPPB, EHD1, NR6A1, PITRM1, CEP164, PIGQ, KIAA0930, MLXIPL, IRGQ, RALB, ROCK1, TMEM229A, PHF12, DDB1, SKIL, DCDC2C, PHF2, PSMD4, ASPSCR1,
LACC1, MAT2A, ASS1, TMEM176A, ABLIM1, ZNF516, NOL6, PHF21A, EPHA2, SYCP3, CSNK1E, BRF2, ADAM28, LRRK2, SHC1, SPEN, DICER1, PAWR, PPFIA3, GPSM3, SET, UBL5, DENND6A, IL17RC, ANXA2,
ABHD14A, NABP1, EPM2AIP1, SSX2IP, CCL18, YWHAZ, NBEAL1, SUPT6H, CLEC16A, DHRSX, SRM, TMEM183A, PHLDB1, IRS1, TBCC, CEP350, PRSS50, STRAP, ARHGAP1, SEMA6A, SYT14, SLC25A20, NEMF, AKAP13, DPYSL4,
USP32, TMEM42, LORICRIN, IP6K2, CENPM, MGLL, XRN1, PEBP1, HERC2, MAN1C1, MAPKAPK3, NUDT12, SP2, ICOSLG, LUC7L3, EIF3H, FBXO11, PCYOX1L, PP2D1, TLR2, AHNAK, VIPAS39, KCNMB1, SLC61A1, PSMB2,
ZRSR2, PDIA5, SF3A2, NBEA, HEG1, MYH6, SERGEF, OCSTAMP, TULP1, PKP4, MBTPS1, DHRS4L2, TP53I11, PAK4, EN1, DNAJC5, SLC29A2, HOXC10, PRR12, TMEM98, JTB, SMPD1, XBP1, TUBG1, DNMT3A,
TMEM86B, ACAA1, KDM6A, NHP2, ITPKB, PIP4P1, LIN7A, RIC8A, FIP1L1, LIMD1, TRMT10A, FIBP, ANKHD1-EIF4EBP3, RTEL1, DNAAF19, COPG1, GLG1, ZNF800, GRIP1, SESN2, RAB24, CLOCK, MACROH2A2, ZRSR2P1, L1CAM,
TAF1D, MCRS1, PTGES3, PDGFB, COL2A1, ITGAM, PKNOX2, KLHDC8A, TBKBP1, FBXO43, PRMT3, SP140L, HSPA4L, TNFAIP8, CELA1, MYO1E, TDRD3, ATE1, TUBB3, SNRK, GRINA, RPGRIP1, TRIM28, PSMD7, ACBD3,
GCNT2, CUBN, TAGLN2, TMEM39A, EDEM3, ALG3, CD81, PCDHGC3, CEP95, ATP11C, LSM11, FHL3, TENT5B, CCL3L3, PTPN12, GSG1, TIMM22, UBE3B, FAM131C, BLVRB, RNF185, CHCHD5, SOBP, TIMM50, SCMH1,
MORF4L1, SOCS5, RAB34, PCDH1, SRP72, PVR, BABAM1, SMAD7, VPS35, SPATS2, USP35, SNW1, SUMO3, LSM5, VPS45, TMED2, BGN, LRRC27, LYPLA2, USP48, HERC1, CDHR4, GIT1, GSK3A, ZNF3,
PPM1E, GPRIN1, MPP2, RAD54L2, MTMR14, FHIP2A, HPS4, SNTG1, CRELD1, SV2A, ANP32A, LARP6, PIN1, ACTB, RPS6KB2, SDC3, RPS6KA1, KIF3A, CNOT4, VPS37D, RAB15, TTC3, NLK, NDUFS8, PRR5L,
GLRX5, TNRC6C, CAMSAP2, SNX11, UBE2D3, ZFC3H1, SLC38A12, RHOD, CGNL1, RPL28, TMEM141, PPP1R3B, BMP5, RTL6, H2BC10, CDK18, ANKUB1, DNM2, CNOT1, THSD1, SMYD4, TBC1D16, TBC1D2, SPHK1, UBL4A,
STRADB, ZMYM5, ENTR1, ZYX, KLF12, GAS2L1, RAMP1, JMJD8, COA4, CBY1, ABHD12, UBE2R2, USP25, PHYKPL, HVCN1, FCGR3A, LENG8, ZBTB20, IFT88, SNRNP70, ATIC, CLEC7A, ANP32CP, CDC42BPB, ACTA2,
PBXIP1, STYXL2, NKX6-1, CES2, KDM1A, TMA7B, DNER, CSNK1G3, CHD1, NOL3, MOGAT2, MTX1, MRPL43, ZSWIM7, SRGAP3, FAP, MRPL9, TCF3, ARMCX1, AGRN, PLCL1, UBXN1, USP9X, TENM4, ITSN1,
PGK1, GMIP, PTPN14, R3HDM4, NCKAP5L, SNAPC3, ALKBH7, CEP68, EMSY, CFL1, UBE2J1, DCXR, CABCOCO1, ERBIN, HDGFL2, RPL34, LAMC3, ISL1, RAB3IP, HOOK3, TMOD3, USP14, NUMA1, CFAP300, SLC25A32,
BCAT2, CCL27, RALGPS2, PDE4D, BMP2K, DDX54, DDX39A, COPE, CCDC124, TRDN, ABHD14B, NANS, DHX9, GSN, FCGR3B, TTLL3, SORT1, NEURL2, YTHDC1, ZMAT5, EFEMP2, WNT2B, NINJ1, LMF2, DEK,
PRKAR2A, BDH2, RAB8A, CCDC86, MT-ND2, CDK4, GABARAP, GRB10, FBXO6, SLC52A1, GRIPAP1, CLDN3, RORA, RPP30, MAML2, GXYLT1, NENF, FXYD2, CAD, GALNT6, COTL1, BRD4, CCDC32, TMEM273, TMEM151A,
RNF126, SMARCC1, CPZ, PIGL, ZNF280B, PAQR4, SLC39A4, CAP1, STK40, ANXA2P2, KLF9, MOCS1, PROSER1, CYP4V2, SPCS3, ATP6V0E2, SLC46A1, RPS5, UTP25, PPP1R12A, UPF2, FADD, HABP4, IMP3, SLC25A45,
HECW1, EMC10, HPGDS, SDCBP2, RNPEPL1, TRMT1, SOX12, UBE3C, TENM1, RPS14, H2BC5, RASA4, RCAN3, UPK3B, MYOF, SEC61B, TRPM1, COA3, PHB2, LENG1, PF4, FBXO42, TMX1, PPP2R5D, LYNX1-SLURP2,
PFDN1, GNL1, SLTM, ADGRB2, OCRL, IGSF9, LTBP4, PTPN1, ITSN2, ITPRIP, COL6A4P1, SEC62, VCPIP1, AP2S1, CREG1, TRIR, SMC1A, OSGIN2, MCTS1, HSPD1, SLC17A7, CPNE8, FLNB, H2AJ, SERBP1,
USP7, SYNJ1, MECR, PRDM2, EHBP1L1, LRCH4, GREM2, FBN1, KCNU1, TP53, RND2, DBNDD1, SBDS, ATP9A, ZKSCAN4, NDUFA12, SPAG8, NECTIN1, TAMM41, NICN1, CDH2, RASA4B, SEPTIN5, GARRE1, FCMR,
APBA2, RET, ELFN1, CRTAC1, DUSP11, MUS81, SNX21, NR1D1, GTF2F1, MECOM, TRIM71, KCNAB1, CCDC28A, ENTPD7, ASB3, SLC47A1, TIMM17B, DQX1, ADAM32, MAP7D1, BCCIP, MAP2K2, RNF25, MORF4L2, ACTN1,
SOWAHC, DVL1, TEC, PDE5A, CPSF3, VEGFB, RUSF1, SART3, TAF15, SNX16, PLXNB2, MRPL57, PF4V1, ERAL1, GGA1, BTBD3, GRAMD1A, TIA1, CD79A, GALNT14, DFFA, ERI3, ATF7IP, GTF3C5, MAPK12,
ZSWIM4, RPLP0, P2RX5, GFER, MAP2K4, PTCD3, MARK2, B3GAT3, BMPER, PTPN18, PSMC4, BET1L, SLC13A4, ANKRD11, CXXC4, DRC12, PLIN2, ABCB8, AIDA, ZFHX3, KIAA1671, ITGB4, TMCC2, ATP5F1D, ANKHD1,
TMEM39B, PIK3C2A, PIBF1, HECW2, VPS28, PEF1, ONECUT2, TMEM260, AK5, ILF2, URB2, FMR1, RPS19BP1, CHD8, RPL18A, MON1B, LMTK3, KBTBD4, ANG, VGLL3, ZNF384, APPBP2, NAP1L1, CELF1, FCGR2A,
ELMO2, ZNF260, YY2, DNAJC30, DHX29, ZFYVE26, CYP4A11, ANKRD13B, RNF44, PPP1R37, TMEM151B, SARS1, ABCB1, OTUD7B, UTY, SPI1, DHRS4L1, WDR7, SENP8, RAB1C, DCTN1, MRPL32, CLIP2, FLAD1, B3GALT2,
PYGO2, H2AC8, DDX21, VARS2, PDF, RBFOX1, ARHGEF12, EIF4E2, NEK8, TCF25, LRRC17, SNRPD3, SEMA3C, AGFG2, NUMBL, PERP, EMC7, NCOR2, ADIPOR2, CC2D1B, RNF167, FOLR1, BSDC1, SEC16B, SETSIP,
MEPCE, DAPK3, FLRT2, DEF6, PRKCI, PNISR, RALY, ZBED6, ATAD2B, VAMP2, DPP9, SMC2, ZNF609, ROBO3, TLE5, PTK2B, P2RY1, PABPC1, ARID4B, CHST11, TMEM120B, ERCC5, GDAP2, RIN3, SEMA5B,
H2BC8, SMIM7, PTPRN, SNCG, XYLT2, KIN, CHAF1A, ARL13B, RHOB, SPOUT1, MRPL54, TRO, PCYT2, KNOP1, AUNIP, ZKSCAN1, PRR5, RNF111, BIN1, CYTH1, NME6, MORN4, DUSP4, ARL6IP1, SREBF2,
MRPL36, MEN1, RGL1, IFT81, RPS17, SNX20, RASGEF1A, SARDH, FNBP1L, FCF1, PIK3CD, CHODL, FES, SRP19, CPE, ITGB3, BCL7A, YARS1, SLC8B1, PSMC3, GREB1, STX1A, CDK6, ASPNAT, GOLGA5,
FAM168B, TTC13, FAAP24, MED11, SYT4, RBMS2, CSRP2, SLC27A1, SAR1B, PABIR1, TPD52L1, TSKU, CYFIP2, ZCCHC24, EXOC3, PSMD10, UCHL1, ARHGAP35, DNAH7, NOCT, SLC48A1, SIPA1L1, RSBN1L, SLC29A4, DHRS4,
SMYD2, TMEM176B, ZNF771, JAML, CCL3L1, HDAC6, RTKN, SHANK2, HEBP2, MIF, GPC4, ATF7, YPEL2, CCL3, NDOR1, ATAT1, CENPU, MRPL21, LMOD1, DPP7, METAP1, BSG, SHF, HIPK4, TRIP6,
ATPSCKMT, RBM15B, AGBL2, PHACTR4, STK32A, BHLHE22, SAP130, NID2, ITGA11, RPP14, ERBB2, BPNT1, SEC14L1, PTPN2, ABCD1, CIBAR1, COX6C, ZNF212, CALU, ATP6V1D, EXPH5, SAMM50, PPP1R3F, FADS1, E2F6,
RPS13, MLLT3, RAB11FIP5, PSMD1, GSDMD, ETS1, SAMHD1, RO60, PRPS2, LMBR1L, HOXB4, ZDHHC5, BUD31, MRPL24, COMMD5, RPS6KB1, CASP6, YPEL1, PTPRU, DNLZ, INTS3, TIMM9, FAM222A, JUND, ACOX1,
MPI, POLRMT, TAPBP, CORO7, GOLGA3, GNL2, NOL4, ART5, CHD4, ERLEC1, GDPD1, GPR137C, GJD2, ZUP1, RICTOR, MYL6B, CTSH, HES6, TSHZ2, TNNT2, AMN1, ACTR6, RPS27L, RBPMS, CAVIN3,
FAAP20, FLNA, ZNF704, RPLP0P6, CDCA4, ATG2A, GOPC, APRT, GJA5, EIF5A, HIP1, USP6, SEC24A, KCNN4, ORMDL3, RPL17, FBXO2, XPA, RFX5, LASP1, CRACD, HEYL, ZNF606, SLC4A7, ROMO1,
RBM25, GTF2H4, ABHD11, LACTB, IPPK, TWF1, LRPAP1, HPS5, RPS20, TRIM3, RAB22A, SYNGR1, NDUFA11, SMOC1, NPAS3, MAD1L1, CAPN9, H1-3, DDA1, STAG2, BLOC1S5, GYS1, RRAD, BCAS3, ST8SIA1,
MRPS26, FHL2, FNIP2, RNASE4, ANKRD24, MAPKAPK2, BCL2L2, ZFAND6, ANAPC16, GPR132, TAOK2, ITGB1, ATOX1, CD248, PTH1R, ACAN, LAMTOR5, PCYOX1, LRRC3, CAV2, ZNF579, SERPINB8, AZIN2, TNRC6B, WDR33,
TRNP1, SGTA, DIPK2A, LIPH, MAP3K2, APOBEC2, BGLAP, COQ8B, APOE, SLC29A3, TOPORS, PRKAG2, NGRN, AVPI1, TOB1, PLEC, ANXA5, ZCCHC9, STXBP5, B4GALT3, CCAR1, BMPR2, KIF16B, PLEKHN1, PTMS,
ALDOA, DNM3, PLXNA1, KDR, ARVCF, TBC1D9B, PPP1R3D, TMEM135, WDR81, KLF7, DUSP12, NDUFB8, ATP8B4, CDC34, LY6G5B, CDKL1, SLC39A10, PHLDB2, SPC25, RAB5IF, VPS26B, ADIPOR1, VPS13C, MUSTN1, SQLE,
IMP4, PEG10, EIF5B, SYNE1, LIG1, EXT1, ZNF821, GLIPR1, ABHD6, SSR2, CCDC9B, FKBP3, LSM14B, SFPQ, ZBTB35, LOXL3, DCAF12L2, EEF2, GALNT11, TRAK1, SGPP2, LARGE1, ARHGEF17, IPO7, LUZP1,
ANKRD12, FUS, DENR, USF3, LMAN2, NAV2, IVL, SMAD2, ACRBP, DHX8, CD84, C1QB, TMEM37, BRK1, LITAF, PRPS1, SOX11, CNIH4, FXN, SMAD3, PIK3R1, ATP5MF, NFKBIE, PPP2R1A, RPP40,
SRSF3, DGKH, SAMD4A, VPS8, ACIN1, VGF, DUSP3, GRAMD4, DLST, GRIK2, STARD4, SRP68, MVP, ARL6IP5, B9D2, FBXW11, SF3B2, TPTEP2-CSNK1E, KMT2B, ZBTB46, CEACAM21, MRPS18B, FKBPL, TPGS1, IFITM1,
ACOT7, RRAS2, H2BC7, POP7, TANC2, DSTN, RNF128, ASXL2, UBAP2L, NUBP1, PTPRN2, H2BC21, PEX11G, TTC9, PRRC2A, HLA-DMB, CELF5, HDLBP, PDRG1, NUP50, BRD3, SLC52A2, ARHGEF28, ZNF518B, PPP1R1A,
RPAP3, TACO1, TWNK, LANCL3, NCDN, DCST1, FABP3, SLC39A5, RHBDF1, CCNYL1, TOR2A, NFYB, GPR62, SLC23A1, SHC2, MAP3K6, TMEM38A, DCAF12L1, REPIN1, MARVELD1, TEKT2, ODF2, XCR1, SLC35E4, AKAP7,
SERPINB9, CENPT, LIN37, ADRM1, KIAA0586, MAN1B1, THSD4, ECE2, SCAMP2, DUSP1, GNG11, LBH, LAPTM5, ADPRS, WDR45, HPS1, LGALS8, MLXIP, MFGE8, PTPRZ1, PPP1R11, NADK, PGRMC2, SETD5, STK32C,
ESCO1, DVL1P1, DOCK1, MSMO1, HCFC1, KCNC3, BRMS1, MXI1, IHO1, XRN2, ANXA8, FAU, LARP1B, GPS1, SUMF2, SMTNL2, TMEM248, CAMK1, CIAO2A, UBXN7, SENP6, FAM20C, RALGAPA1, AHDC1, NTMT1,
SCAP, MEAF6, EFNA1, NFE2L1, NUTF2, NES, GSTP1, TAB1, FAM107B, RNF187, CKB, EPHA7, CTBP2, TAMALIN, MLLT1, KRT18, FAM133A, RALBP1, TERF2, RHOC, FBLN5, POLR3GL, GPR75-ASB3, IFITM3, EVA1C,
EPHB4, TNFRSF21, GRN, FOSL2, CYP4A22, ZHX2, TEX264, FKBP4, HOXD10, PITPNM2, FAM133B, GNA11, DGAT1, FYRD1, HDGF, NOSIP, ITPKC, SMIM10L1, IRAG1, ACAA2, EME1, HSPBP1, REM2, UBE2T, ARHGEF5,
SYNJ2, OGA, SOX21, PER1, EGFLAM, COX6B2, PHF10, RREB1, ARF3, PLAAT3, FURIN, SMG7, CNTF, FAM124B, SLC38A4, MYO1G, HNRNPH1, FAM174B, COMMD4, PDE4A, SMDT1, SP140, MMP19, AP3S2, ZNF618,
LDLRAD4, H2BC6, STOML1, COL6A4P2, RUSC1, WWC2, LRIF1, CPEB3, LENEP, MTMR1, DSTYK, KLF5, CAST, ANXA8L1, PCED1B, DYSF, S100A4, FBXO40, ABITRAM, NCLN, GDI2, ADAMTSL5, ZNRD2, EIF4EBP1, MXRA8,
DIAPH2, MAPK6, RPS25, DHH, CD34, CRYBG1, ZNF180, UQCRQ, PITPNC1, AP1S1, CUX2, LONP1, SNAPC4, EIF5AL1, MTRFR, THEM6, DDX17, ZNF462, H2BC4, GIT2, NRK, MFSD6, CCDC136, CYB5R1, SP100,
CMPK1

Study: GSE60487
